# LJP006 BT20 24H-AZD-8055-0.12

Organism: Homo sapiens
Source: Enrichr library LINCS L1000 Chem Pert
Set type: genes differentially expressed after treatment with a drug or compound
Resource: https://clue.io/

Up-regulated or higher (82):
- ACTR2 (actin related protein 2)
- AKAP8L (A-kinase anchoring protein 8 like)
- AKAP9 (A-kinase anchoring protein 9)
- ANKRD10 (ankyrin repeat domain 10)
- ANKRD36B (ankyrin repeat domain 36B)
- BTG1 (BTG anti-proliferation factor 1)
- CBLB (Cbl proto-oncogene B)
- CCNG2 (cyclin G2)
- CD14 (CD14 molecule)
- CD46 (CD46 molecule)
- CDC42EP3 (CDC42 effector protein 3)
- CHI3L1 (chitinase 3 like 1)
- CSF1R (colony stimulating factor 1 receptor)
- CTSB (cathepsin B)
- CTSH (cathepsin H)
- CYTH1 (cytohesin 1)
- DDAH2 (DDAH family member 2, ADMA-independent)
- DNAJB2 (DnaJ heat shock protein family (Hsp40) member B2)
- DNAJC12 (DnaJ heat shock protein family (Hsp40) member C12)
- DST (dystonin)
- ECHDC2 (enoyl-CoA hydratase domain containing 2)
- ENPP2 (ectonucleotide pyrophosphatase/phosphodiesterase 2)
- EPHB2 (EPH receptor B2)
- ERBB3 (erb-b2 receptor tyrosine kinase 3)
- ERBB4 (erb-b2 receptor tyrosine kinase 4)
- GADD45B (growth arrest and DNA damage inducible beta)
- GLUL (glutamate-ammonia ligase)
- GRN (granulin precursor)
- H1-0 (H1.0 linker histone)
- H1-2 (H1.2 linker histone, cluster member)
- H2AC25 (H2A clustered histone 25)
- H2BC21 (H2B clustered histone 21)
- HBP1 (HMG-box transcription factor 1)
- HCLS1 (hematopoietic cell-specific Lyn substrate 1)
- HMOX1 (heme oxygenase 1)
- HSPA1A (heat shock protein family A (Hsp70) member 1A)
- KLHDC2 (kelch domain containing 2)
- KLHL24 (kelch like family member 24)
- LBH (LBH regulator of Wnt signaling pathway)
- LGALS8 (galectin 8)
- LRP10 (LDL receptor related protein 10)
- LXN (latexin)
- LY75 (lymphocyte antigen 75)
- MLPH (melanophilin)
- MMP14 (matrix metallopeptidase 14)
- MSL1 (MSL complex subunit 1)
- MT1E (metallothionein 1E)
- MT1F (metallothionein 1F)
- MT1G (metallothionein 1G)
- MT1H (metallothionein 1H)
- MVP (major vault protein)
- N4BP2L1 (NEDD4 binding protein 2 like 1)
- NBR1 (NBR1 autophagy cargo receptor)
- NEAT1 (nuclear paraspeckle assembly transcript 1)
- OGT (O-linked N-acetylglucosamine (GlcNAc) transferase)
- PBXIP1 (PBX homeobox interacting protein 1)
- PGGHG (protein-glucosylgalactosylhydroxylysine glucosidase)
- PLAT (plasminogen activator, tissue type)
- PLCB1 (phospholipase C beta 1)
- PTGS2 (prostaglandin-endoperoxide synthase 2)
- RAB31 (RAB31, member RAS oncogene family)
- RANBP2 (RAN binding protein 2)
- RAPGEF2 (Rap guanine nucleotide exchange factor 2)
- RPL31 (ribosomal protein L31)
- RSRP1 (arginine and serine rich protein 1)
- RTN2 (reticulon 2)
- SDC3 (syndecan 3)
- SELENOP (selenoprotein P)
- SEMA4C (semaphorin 4C)
- SOX4 (SRY-box transcription factor 4)
- SPSB3 (splA/ryanodine receptor domain and SOCS box containing 3)
- SRGN (serglycin)
- ST6GAL1 (ST6 beta-galactoside alpha-2,6-sialyltransferase 1)
- TGFBI (transforming growth factor beta induced)
- TMEM259 (transmembrane protein 259)
- TNFSF10 (TNF superfamily member 10)
- TNNT1 (troponin T1, slow skeletal type)
- TPP1 (tripeptidyl peptidase 1)
- TRAPPC6A (trafficking protein particle complex subunit 6A)
- TSPOAP1 (TSPO associated protein 1)
- VCAN (versican)
- VEGFA (vascular endothelial growth factor A)

Down-regulated or lower (100):
- ACAT2 (acetyl-CoA acetyltransferase 2)
- ADGRG2 (adhesion G protein-coupled receptor G2)
- ADI1 (acireductone dioxygenase 1)
- AEBP1 (AE binding protein 1)
- AK4 (adenylate kinase 4)
- AKAP12 (A-kinase anchoring protein 12)
- AKR1B10 (aldo-keto reductase family 1 member B10)
- AKR1C1 (aldo-keto reductase family 1 member C1)
- AKR1C2 (aldo-keto reductase family 1 member C2)
- AKR1C3 (aldo-keto reductase family 1 member C3)
- ALDH1A1 (aldehyde dehydrogenase 1 family member A1)
- AMD1 (adenosylmethionine decarboxylase 1)
- ATP1B3 (ATPase Na+/K+ transporting subunit beta 3)
- ATP5PD (ATP synthase peripheral stalk subunit d)
- BAG2 (BAG cochaperone 2)
- BZW2 (basic leucine zipper and W2 domains 2)
- C1QBP (complement C1q binding protein)
- CCNC (cyclin C)
- CCT2 (chaperonin containing TCP1 subunit 2)
- CD24 (CD24 molecule)
- CDC25A (cell division cycle 25A)
- CDC6 (cell division cycle 6)
- CFD (complement factor D)
- CFH (complement factor H)
- CSE1L (chromosome segregation 1 like)
- CSGALNACT1 (chondroitin sulfate N-acetylgalactosaminyltransferase 1)
- CTPS1 (CTP synthase 1)
- CTSE (cathepsin E)
- CYCS (cytochrome c, somatic)
- CYP1B1 (cytochrome P450 family 1 subfamily B member 1)
- DBI (diazepam binding inhibitor, acyl-CoA binding protein)
- DHCR24 (24-dehydrocholesterol reductase)
- DHRS2 (dehydrogenase/reductase 2)
- EBP (EBP cholestenol delta-isomerase)
- EIF5A (eukaryotic translation initiation factor 5A)
- EMG1 (EMG1 N1-specific pseudouridine methyltransferase)
- ENO1 (enolase 1)
- FABP5 (fatty acid binding protein 5)
- FAM162A (family with sequence similarity 162 member A)
- FAM216A (family with sequence similarity 216 member A)
- FEN1 (flap structure-specific endonuclease 1)
- GSTM3 (glutathione S-transferase mu 3)
- HK2 (hexokinase 2)
- HSPA8 (heat shock protein family A (Hsp70) member 8)
- HSPH1 (heat shock protein family H (Hsp110) member 1)
- IGF2BP3 (insulin like growth factor 2 mRNA binding protein 3)
- IGFBP5 (insulin like growth factor binding protein 5)
- IGLL1 (immunoglobulin lambda like polypeptide 1)
- IL1R2 (interleukin 1 receptor type 2)
- ITM2A (integral membrane protein 2A)
- KRT13 (keratin 13)
- MAP1B (microtubule associated protein 1B)
- MCM10 (minichromosome maintenance 10 replication initiation factor)
- MRPL12 (mitochondrial ribosomal protein L12)
- MTCH2 (mitochondrial carrier 2)
- MYBL1 (MYB proto-oncogene like 1)
- MYBL2 (MYB proto-oncogene like 2)
- NME1 (NME/NM23 nucleoside diphosphate kinase 1)
- NOLC1 (nucleolar and coiled-body phosphoprotein 1)
- NR2F6 (nuclear receptor subfamily 2 group F member 6)
- PCDH9 (protocadherin 9)
- PCOLCE2 (procollagen C-endopeptidase enhancer 2)
- PFKP (phosphofructokinase, platelet)
- PGK1 (phosphoglycerate kinase 1)
- PI3 (peptidase inhibitor 3)
- PNP (purine nucleoside phosphorylase)
- PPARG (peroxisome proliferator activated receptor gamma)
- PPIF (peptidylprolyl isomerase F)
- PRDX2 (peroxiredoxin 2)
- PRNP (prion protein (Kanno blood group))
- PSCA (prostate stem cell antigen)
- PSMG1 (proteasome assembly chaperone 1)
- QDPR (quinoid dihydropteridine reductase)
- RAB5IF (RAB5 interacting factor)
- RANBP1 (RAN binding protein 1)
- RFC5 (replication factor C subunit 5)
- RIOX2 (ribosomal oxygenase 2)
- ROBO1 (roundabout guidance receptor 1)
- RRM2 (ribonucleotide reductase regulatory subunit M2)
- S100A7 (S100 calcium binding protein A7)
- SCD (stearoyl-CoA desaturase)
- SFN (stratifin)
- SLPI (secretory leukocyte peptidase inhibitor)
- SNAP25 (synaptosome associated protein 25)
- SPRR1A (small proline rich protein 1A)
- SRM (spermidine synthase)
- SRPRB (SRP receptor subunit beta)
- TCL1A (TCL1 family AKT coactivator A)
- TCP1 (t-complex 1)
- TFRC (transferrin receptor)
- TGFA (transforming growth factor alpha)
- TIMCC (TIM double twin CX3C motif chaperone)
- TLCD3A (TLC domain containing 3A)
- TMX2 (thioredoxin related transmembrane protein 2)
- TPD52 (tumor protein D52)
- TRIP13 (thyroid hormone receptor interactor 13)
- TSPAN8 (tetraspanin 8)
- TSPYL5 (TSPY like 5)
- TUBG1 (tubulin gamma 1)
- WFS1 (wolframin ER transmembrane glycoprotein)
